MLN 8237
Homo sapiens, Enrichr library Proteomics Drug Atlas 2023

Set type: proteins whose abundance changes after treatment with a compound
Resource: https://www.nature.com/articles/s41587-022-01539-0

Up-regulated or higher (148):
ADAMTS7, ADIPOR1, AKT1S1, ANLN, ASPM, AURKA, AURKB, BCORL1, BIRC5, BORA, BRSK2, CCDC90B, CCNB1, CCNB2, CCND1, CCNG1, CDCA2, CDCA3, CDCA8, CDKN1A, CDKN1B, CDKN3, CEBPZOS, CENPE, CENPF,
CERCAM, CKAP2, CKAP2L, CLSTN3, CLTB, CLU, COL14A1, CSGALNACT2, CSNK1G1, DDB2, DES, DHRS2, DLGAP5, DMAC2L, DNAH12, DNLZ, EIF4EBP1, ELL3, ERCC6, ESPL1, FADS3, FAS, FAT4, FBRS, FDXR,
FGFR1OP2, FGG, FRMPD1, GALNT5, GAS2L3, GAS6, GDF15, GPCPD1, GPR161, GRAMD2B, GTSE1, HEXD, HJURP, HMMR, INCENP, IQGAP3, ISCU, JPT1, KIF11, KIF14, KIF16B, KIF20A, KIF23, KIF2C, KLF2,
KNSTRN, KPNA2, LAMA3, LAMC2, LGALS1, LGALS3, LIPT1, LMO7, LYSMD3, MDM2, MED10, MIS18A, MIS18BP1, NEB, NEU1, NRXN3, NT5E, NUF2, NUSAP1, PDCD4, PHLDA3, PIMREG, PLK1, POC5, POLH,
PRC1, PRF1, PRR11, PTTG1, QTRT1, RACGAP1, RBL2, RBMXL2, RESF1, RINL, RRM2B, SACK1D, SBSN, SDSL, SEMG1, SEPSECS, SERPINB5, SERPINE1, SESN2, SGO2, SHCBP1, SLC25A44, SMTN, SRD5A3, SSNA1,
SULF2, SYN2, SYNE3, TDG, TFDP2, TGFB1, TIMM8B, TIMP1, TNFRSF10D, TOB1, TOP2A, TP53, TP53I3, TROAP, TRPM4, TUBD1, UNC13C, USP48, VIM, YPEL5, ZC3H6, ZNF276, ZNF444

Down-regulated or lower (144):
- ACE (angiotensin I converting enzyme)
- ACVR1 (activin A receptor type 1)
- ADGRL1 (adhesion G protein-coupled receptor L1)
- AGFG2 (ArfGAP with FG repeats 2)
- AKAP12 (A-kinase anchoring protein 12)
- ANKRD10 (ankyrin repeat domain 10)
- APOBEC3B (apolipoprotein B mRNA editing enzyme catalytic subunit 3B)
- ASAP3 (ArfGAP with SH3 domain, ankyrin repeat and PH domain 3)
- ATF7 (activating transcription factor 7)
- ATP9A (ATPase phospholipid transporting 9A)
- AUNIP (aurora kinase A and ninein interacting protein)
- BCAR1 (BCAR1 scaffold protein, Cas family member)
- BCAR3 (BCAR3 adaptor protein, NSP family member)
- BCOR (BCL6 corepressor)
- BPTF (bromodomain PHD finger transcription factor)
- BRIP1 (BRCA1 interacting DNA helicase 1)
- CALHM2 (calcium homeostasis modulator family member 2)
- CASP2 (caspase 2)
- CCPG1 (cell cycle progression 1)
- CDC6 (cell division cycle 6)
- CEP57 (centrosomal protein 57)
- CEP89 (centrosomal protein 89)
- CGNL1 (cingulin like 1)
- CHST15 (carbohydrate sulfotransferase 15)
- CLSTN1 (calsyntenin 1)
- COA4 (cytochrome c oxidase assembly factor 4 homolog)
- COBLL1 (cordon-bleu WH2 repeat protein like 1)
- COMMD9 (COMM domain containing 9)
- CRADD (CARD and death domain containing adaptor protein)
- CREG1 (cellular repressor of E1A stimulated genes 1)
- CYP24A1 (cytochrome P450 family 24 subfamily A member 1)
- DAAM1 (dishevelled associated activator of morphogenesis 1)
- DCLRE1A (DNA cross-link repair 1A)
- DHRS3 (dehydrogenase/reductase 3)
- E2F2 (E2F transcription factor 2)
- EGR1 (early growth response 1)
- ENDOV (endonuclease V)
- ENO1 (enolase 1)
- ESCO2 (establishment of sister chromatid cohesion N-acetyltransferase 2)
- EXO1 (exonuclease 1)
- FAM111B (FAM111 trypsin like peptidase B)
- FAM89A (family with sequence similarity 89 member A)
- FAR1 (fatty acyl-CoA reductase 1)
- FAU (FAU ubiquitin like and ribosomal protein S30 fusion)
- FGFR2 (fibroblast growth factor receptor 2)
- FRMD6 (FERM domain containing 6)
- FRRS1 (ferric chelate reductase 1)
- GLI2 (GLI family zinc finger 2)
- GREB1 (growth regulating estrogen receptor binding 1)
- H1-0 (H1.0 linker histone)
- H1-2 (H1.2 linker histone, cluster member)
- H1-3 (H1.3 linker histone, cluster member)
- H1-4 (H1.4 linker histone, cluster member)
- H1-5 (H1.5 linker histone, cluster member)
- HDAC5 (histone deacetylase 5)
- HELLS (helicase, lymphoid specific)
- HM13 (histocompatibility minor 13)
- HMGCR (3-hydroxy-3-methylglutaryl-CoA reductase)
- HOXA7 (homeobox A7)
- HOXB7 (homeobox B7)
- HS6ST1 (heparan sulfate 6-O-sulfotransferase 1)
- IFNGR1 (interferon gamma receptor 1)
- INPP5J (inositol polyphosphate-5-phosphatase J)
- IQCE (IQ motif containing E)
- JAK1 (Janus kinase 1)
- JOSD1 (Josephin domain containing 1)
- KCTD18 (potassium channel tetramerization domain containing 18)
- KMT2B (lysine methyltransferase 2B)
- LRFN3 (leucine rich repeat and fibronectin type III domain containing 3)
- LRIG3 (leucine rich repeats and immunoglobulin like domains 3)
- LRP4 (LDL receptor related protein 4)
- LTBR (lymphotoxin beta receptor)
- MAP1LC3B2 (microtubule associated protein 1 light chain 3 beta 2)
- MAPK14 (mitogen-activated protein kinase 14)
- MAZ (MYC associated zinc finger protein)
- MB21D2 (Mab-21 domain containing 2)
- MCM10 (minichromosome maintenance 10 replication initiation factor)
- MCOLN1 (mucolipin TRP cation channel 1)
- MED12L (mediator complex subunit 12L)
- METTL4 (methyltransferase 4, N6-adenosine)
- MIB2 (MIB E3 ubiquitin protein ligase 2)
- MYL3 (myosin light chain 3)
- NAPEPLD (N-acyl phosphatidylethanolamine phospholipase D)
- PCGF5 (polycomb group ring finger 5)
- PCLAF (PCNA clamp associated factor)
- PEX19 (peroxisomal biogenesis factor 19)
- PHACTR2 (phosphatase and actin regulator 2)
- PIH1D1 (PIH1 domain containing 1)
- PIK3CD (phosphatidylinositol-4,5-bisphosphate 3-kinase catalytic subunit delta)
- PLEKHG5 (pleckstrin homology and RhoGEF domain containing G5)
- PPP1R2 (protein phosphatase 1 regulatory inhibitor subunit 2)
- PPP4R4 (protein phosphatase 4 regulatory subunit 4)
- PTPRJ (protein tyrosine phosphatase receptor type J)
- RABEP1 (rabaptin, RAB GTPase binding effector protein 1)
- RAD51AP1 (RAD51 associated protein 1)
- RARG (retinoic acid receptor gamma)
- RELT (RELT TNF receptor)
- RGPD8 (RANBP2 like and GRIP domain containing 8)
- RNF168 (ring finger protein 168)
- RPL26 (ribosomal protein L26)
- RXRG (retinoid X receptor gamma)
- SAV1 (salvador family WW domain containing protein 1)
- SCARA3 (scavenger receptor class A member 3)
- SCD (stearoyl-CoA desaturase)
- SCRN3 (secernin 3)
- SDC4 (syndecan 4)
- SERPINC1 (serpin family C member 1)
- SGMS1 (sphingomyelin synthase 1)
- SH2D5 (SH2 domain containing 5)
- SIGIRR (single Ig and TIR domain containing)
- SIPA1 (signal-induced proliferation-associated 1)
- SLC19A2 (solute carrier family 19 member 2)
- SLC1A3 (solute carrier family 1 member 3)
- SLC38A2 (solute carrier family 38 member 2)
- SP4 (Sp4 transcription factor)
- SQSTM1 (sequestosome 1)
- STARD4 (StAR related lipid transfer domain containing 4)
- STC2 (stanniocalcin 2)
- TFAP4 (transcription factor AP-4)
- THSD4 (thrombospondin type 1 domain containing 4)
- TMCC3 (transmembrane and coiled-coil domain family 3)
- TNK1 (tyrosine kinase non receptor 1)
- TNNC2 (troponin C2, fast skeletal type)
- TOX2 (TOX high mobility group box family member 2)
- TRAIP (TRAF interacting protein)
- TRIM13 (tripartite motif containing 13)
- TSC22D2 (TSC22 domain family member 2)
- TSPAN15 (tetraspanin 15)
- UBE2B (ubiquitin conjugating enzyme E2 B)
- UGCG (UDP-glucose ceramide glucosyltransferase)
- USP1 (ubiquitin specific peptidase 1)
- VSIR (V-set immunoregulatory receptor)
- WDR76 (WD repeat domain 76)
- YAF2 (YY1 associated factor 2)
- ZNF114 (zinc finger protein 114)
- ZNF22 (zinc finger protein 22)
- ZNF264 (zinc finger protein 264)
- ZNF320 (zinc finger protein 320)
- ZNF417 (zinc finger protein 417)
- ZNF428 (zinc finger protein 428)
- ZNF526 (zinc finger protein 526)
- ZNF624 (zinc finger protein 624)
- ZNF827 (zinc finger protein 827)
- ZUP1 (zinc finger containing ubiquitin peptidase 1)
